# DCBLD2

Organism: Homo sapiens
Source: Harmonizome dataset CM4AI KOLF21J CRISPRi Gene Perturbation Atlas
Set type: gene perturbation
Association: gene-gene perturbation associations by differential expression of gene A following perturbation of gene B
Measurement: gene expression by RNA-seq

discoidin, CUB and LCCL domain containing 2.  (NCBI Entrez Gene Database, 131566)

Increased expression (299):
RLBP1 EGFL6 SPINK6 NANOS2 NXPH4 CRB1 GLUD2 GFRA3 PCDHB1 SLC35G5 HGF TM4SF1 HES5 SSTR1 CD14 CD19 ATP13A4 ATP13A5 PRKAG3 SPDYE6 TBX22 TBX21 HLX CSRP3 TNFRSF13B
HTR6 SERPINA10 ENTHD1 KLRK1 OR2B2 SPDYE4 WT1 ATOH1 CPLX1 HMX1 SPACA3 HES2 PNLDC1 BOLA2 PMCH NKD2 CCDC83 MEIG1 FXYD3 CD22 S100A1 NUDT18 PAX7 OPRL1 ASPA
SLC9C2 ABCG5 BSX NOTUM PCDH8 MS4A14 UBA7 RGPD3 CD68 C8orf74 CD3G NOTCH2NLB CFAP65 GIPC3 OPRM1 SIM1 RHCG STX11 OR6F1 SLC2A5 ADRB1 PAPOLB TMEM196 LRTM3 MAGIX
MYOCOS LOC122539214 OOSP4A SPAAR H3-7 OR52P1 LHFPL7 CFAP276 H2AC1 RTL5 TBXT CCDC198 PLAAT4 DEPP1 TMEM271 KHDC1L ABCA9 CSAG1 CFAP45 GZMM GDF10 OVOL3 IL4 NR1I3 CLIP4
CYP2F1 TNFRSF19 NXPE2 TUBA3D PRB4 PCDHA2 IFNL3 PRR4 SYT15 CNTN6 HNF1B PCDHGC3 PMP22 SHC4 PLEK2 PLB1 PGLYRP1 CELA2A GLIPR1L2 CDSN GJD4 ACTL8 MRGPRX3 PSORS1C1 CYP2D6
A3GALT2 SEL1L2 LHX2 FNDC1 ARHGAP20 CLIC5 SCN1A RGS11 GABRB1 NXNL1 PYHIN1 LMOD3 DES ANKRD33 PLA2G2A CALML6 TYR EFCAB12 GNG8 KCNC2 ORM2 KRT15 CPO ERMN POF1B
TNR RANBP3L VWA3B PPP1R14C SLC22A24 P2RX3 PLA1A EGR3 TEX12 LY96 ASTL HLA-DQA1 CPA2 SLC47A2 ITGB7 KLHL6 C11orf97 AQP4 HHATL ANKRD60 OR5B2 KLF2 CRHBP MAGED4B SLC4A1
WFDC6 C8G HEPACAM CEACAM20 BANF2 BIN2 DMRTC1 FOXP3 THEM5 SERPINC1 PSMA8 PPP1R3D ALLC RIIAD1 DNAH8 AZU1 LY6G6C SLCO1C1 ADRA1B RNF112 RAB7B IL17B DRC1 CHAD PIK3C2G
PCSK1 MSMB WFDC10A ART1 GPBAR1 IRX4 CASQ2 LAMP3 ETV3L GCM2 KIF12 C5orf46 LOXL4 SPINT4 C1QL3 FAM186A TSSK3 ABCC2 USP30 PCSK2 DRAP1 PLAUR TTLL2 SECISBP2 NMT2
RNF214 APPL1 FAM78A XKRX OTX1 LOC124904542 OR2A14 BEAN1 SERPINI2 SOWAHD CREBZF CDK12 NUDT3 PCDHGA10 KRABD4 IL1RAPL2 UBE4B RTN4RL2 CCM2 TMED2 MYH9 UNC13D NMT1 NET1 CEP290
IMPA1 SOX3 SLC5A4 ATF7IP HPCAL1 SPRY2 PHF3 RFX1 DNAAF8 THOC5 NFE2 LGALS9 ZNF90 FAM107A TMEM14C STRADB TENT2 SPRYD7 C1orf226 ANLN ST8SIA1 TEX30 PCF11 CHRNA7 SNX5
SLC16A9 RUFY1 TCF7 ZSCAN16 CSAD ANKHD1 NOLC1 NEK9 EIF2AK1 IWS1 TRIM35 SETBP1 USP37 TLK2 PNRC2 ACVR1 TRAPPC2L CBS CCNG2 PUDP DCAF4 ODR4 RCN2 DHX15

Decreased expression (123):
- GRK7 (G protein-coupled receptor kinase 7)
- LY6K (lymphocyte antigen 6 family member K)
- LRRC3 (leucine rich repeat containing 3)
- ZNF750 (zinc finger protein 750)
- HRC (histidine rich calcium binding protein)
- CHIT1 (chitinase 1)
- TNMD (tenomodulin)
- CD248 (CD248 molecule)
- DDTL (D-dopachrome tautomerase like)
- TMEM215 (transmembrane protein 215)
- ZNF501 (zinc finger protein 501)
- RNF222 (ring finger protein 222)
- LENG9 (leukocyte receptor cluster member 9)
- VTCN1 (V-set domain containing T cell activation inhibitor 1)
- CYSRT1 (cysteine rich tail 1)
- ADGRD2 (adhesion G protein-coupled receptor D2)
- MSS51 (MSS51 mitochondrial translational activator)
- ZNF792 (zinc finger protein 792)
- ARSI (arylsulfatase family member I)
- ZNF835 (zinc finger protein 835)
- LILRB3 (leukocyte immunoglobulin like receptor B3)
- STYXL2 (serine/threonine/tyrosine interacting like 2)
- PCDHB14 (protocadherin beta 14)
- FKBP2 (FKBP prolyl isomerase 2)
- LMNTD1 (lamin tail domain containing 1)
- ZNF441 (zinc finger protein 441)
- SLC22A13 (solute carrier family 22 member 13)
- C1R (complement C1r)
- CPA6 (carboxypeptidase A6)
- LRRC20 (leucine rich repeat containing 20)
- PRDX3 (peroxiredoxin 3)
- DOCK10 (dedicator of cytokinesis 10)
- MBOAT1 (membrane bound glycerophospholipid O-acyltransferase 1)
- PLXDC1 (plexin domain containing 1)
- LGR6 (leucine rich repeat containing G protein-coupled receptor 6)
- FERMT1 (FERM domain containing kindlin 1)
- PLCH1 (phospholipase C eta 1)
- DCBLD2 (discoidin, CUB and LCCL domain containing 2)
- ASB13 (ankyrin repeat and SOCS box containing 13)
- TES (testin LIM domain protein)
- LRRC57 (leucine rich repeat containing 57)
- PCSK1N (proprotein convertase subtilisin/kexin type 1 inhibitor)
- KDM4C (lysine demethylase 4C)
- SIT1 (signaling threshold regulating transmembrane adaptor 1)
- SRCIN1 (SRC kinase signaling inhibitor 1)
- SF3B3 (splicing factor 3b subunit 3)
- WWOX (WW domain containing oxidoreductase)
- ZNF354B (zinc finger protein 354B)
- PCDH15 (protocadherin related 15)
- PTPRG (protein tyrosine phosphatase receptor type G)
- ZNF814 (zinc finger protein 814)
- NR5A2 (nuclear receptor subfamily 5 group A member 2)
- VWA5B1 (von Willebrand factor A domain containing 5B1)
- SLC5A12 (solute carrier family 5 member 12)
- PCOLCE (procollagen C-endopeptidase enhancer)
- C6orf89 (chromosome 6 open reading frame 89)
- LPIN3 (lipin 3)
- DLEC1 (DLEC1 cilia and flagella associated protein)
- ASMT (acetylserotonin O-methyltransferase)
- CELA2B (chymotrypsin like elastase 2B)
- SRBD1 (S1 RNA binding domain 1)
- ADM5 (adrenomedullin 5 (putative))
- TMEM130 (transmembrane protein 130)
- CEND1 (cell cycle exit and neuronal differentiation 1)
- ZNF646 (zinc finger protein 646)
- TAMALIN (trafficking regulator and scaffold protein tamalin)
- ADGRA2 (adhesion G protein-coupled receptor A2)
- TIMM23B (translocase of inner mitochondrial membrane 23 homolog B)
- SEC24A (SEC24 homolog A, COPII component)
- NCOA3 (nuclear receptor coactivator 3)
- LRRFIP2 (LRR binding FLII interacting protein 2)
- VIL1 (villin 1)
- VOPP1 (VOPP1 WW domain binding protein)
- ADGRA3 (adhesion G protein-coupled receptor A3)
- RAPGEF3 (Rap guanine nucleotide exchange factor 3)
- WNT4 (Wnt family member 4)
- KCNJ13 (potassium inwardly rectifying channel subfamily J member 13)
- H4C5 (H4 clustered histone 5)
- PBX1 (PBX homeobox 1)
- HDAC8 (histone deacetylase 8)
- STAT4 (signal transducer and activator of transcription 4)
- ZBTB18 (zinc finger and BTB domain containing 18)
- ETS2 (ETS proto-oncogene 2, transcription factor)
- TMEM232 (transmembrane protein 232)
- IL17RD (interleukin 17 receptor D)
- ASCC1 (activating signal cointegrator 1 complex subunit 1)
- TBC1D30 (TBC1 domain family member 30)
- ATRX (ATRX chromatin remodeler)
- ZNF253 (zinc finger protein 253)
- CARD11 (caspase recruitment domain family member 11)
- ESD (esterase D)
- MYO10 (myosin X)
- USP36 (ubiquitin specific peptidase 36)
- ZNF609 (zinc finger protein 609)
- GTF2A1 (general transcription factor IIA subunit 1)
- PAK2 (p21 (RAC1) activated kinase 2)
- TENM2 (teneurin transmembrane protein 2)
- CKMT1A (creatine kinase, mitochondrial 1A)
- ITPRID2 (ITPR interacting domain containing 2)
- ATP7A (ATPase copper transporting alpha)
- STRN3 (striatin 3)
- EARS2 (glutamyl-tRNA synthetase 2, mitochondrial)
- TMEM41A (transmembrane protein 41A)
- DUS4L (dihydrouridine synthase 4 like)
- EPB41L1 (erythrocyte membrane protein band 4.1 like 1)
- FNDC3B (fibronectin type III domain containing 3B)
- COG4 (component of oligomeric golgi complex 4)
- ITGA2B (integrin subunit alpha 2b)
- ZNF600 (zinc finger protein 600)
- IPO13 (importin 13)
- NTN4 (netrin 4)
- UNKL (unk like zinc finger)
- BLOC1S4 (biogenesis of lysosomal organelles complex 1 subunit 4)
- LDAH (lipid droplet associated hydrolase)
- ZFYVE21 (zinc finger FYVE-type containing 21)
- CNBD2 (cyclic nucleotide binding domain containing 2)
- FOXL2 (forkhead box L2)
- SRPK2 (SRSF protein kinase 2)
- KAT8 (lysine acetyltransferase 8)
- DNAJC13 (DnaJ heat shock protein family (Hsp40) member C13)
- SLC25A29 (solute carrier family 25 member 29)
- CA8 (carbonic anhydrase 8 (inactive))
- SYS1 (SYS1 golgi trafficking protein)
